Organism: Mus musculus
Source: BioGRID ORCS
Library: Mouse Tumor Suppressor Gene (TSG) targeted library (Elledge, 2021) (CRISPRn, knockout, Cas9)
Format: Pool, negative selection
Genes scored: 472
Analysis: MaGeCK
Hit criterion: Score.3 (FDR) < 0.1
Study: Martin TD (2021), PMID 34529489

Hits (2):
- Tgfbr2 (transforming growth factor, beta receptor II): MaGeCK Score 2.17e-06
- Stip1 (stress-induced phosphoprotein 1): MaGeCK Score 4.46e-05

Screen: Tumor cell survival in the presence of CD8+ T cells in C57BL/6 mouse pancreas cells expressing full-length ovalbumin, OT-I T cells 0.25 Ratio of effector cells/target cells
Hit genes are depleted upon KO in C57BL/6 mouse pancreas cells expressing full-length ovalbumin exposed to cytotoxic OT-I CD8 cells at a ratio of 0.25 to 1
Cells: C57BL/6 mouse pancreas cells expressing full-length ovalbumin (Pancreatic Cell Line)
Setup: T cell exposure, 6 Hours, OT-I T cells 0.25 Ratio of effector cells/target cells
Phenotype: cell proliferation
